CRCGN011_HEPG2_24H:N03
Homo sapiens, Harmonizome dataset Carcinogenome Chemical Perturbation Carcinogenicity Signatures

furan 9.5 um perturbation at 24 h in HEPG2 (Carcinogenome)

Set type: small molecule perturbation
Association: gene-small molecule perturbation associations by differential expression of gene following small molecule perturbation
Measurement: gene expression by L1000 assay

Increased expression (45):
- CIAO3 (cytosolic iron-sulfur assembly component 3)
- P4HTM (prolyl 4-hydroxylase, transmembrane)
- E2F2 (E2F transcription factor 2)
- EZH2 (enhancer of zeste 2 polycomb repressive complex 2 subunit)
- STIMATE (STIM activating enhancer)
- ABCC5 (ATP binding cassette subfamily C member 5)
- KIF5C (kinesin family member 5C)
- GADD45A (growth arrest and DNA damage inducible alpha)
- SRC (SRC proto-oncogene, non-receptor tyrosine kinase)
- PFKL (phosphofructokinase, liver type)
- CHN1 (chimerin 1)
- NUDT9 (nudix hydrolase 9)
- ATP11B (ATPase phospholipid transporting 11B (putative))
- MEST (mesoderm specific transcript)
- FASTKD5 (FASTK mitochondrial RNA regulator 5)
- ADAT1 (adenosine deaminase tRNA specific 1)
- HMGA2 (high mobility group AT-hook 2)
- CORO1A (coronin 1A)
- PARP2 (poly(ADP-ribose) polymerase 2)
- PALM (paralemmin)
- HPRT1 (hypoxanthine phosphoribosyltransferase 1)
- GSTZ1 (glutathione S-transferase zeta 1)
- GNG12 (G protein subunit gamma 12)
- BIRC3 (baculoviral IAP repeat containing 3)
- DIPK1A (divergent protein kinase domain 1A)
- GSDMB (gasdermin B)
- DEPP1 (DEPP autophagy regulator 1)
- ZNF267 (zinc finger protein 267)
- CDK2 (cyclin dependent kinase 2)
- PSMC3 (proteasome 26S subunit, ATPase 3)
- SLC75A1 (solute carrier family 75 member 1)
- ICE2 (interactor of little elongation complex ELL subunit 2)
- BATF3 (basic leucine zipper ATF-like transcription factor 3)
- TMEM106C (transmembrane protein 106C)
- NCF4 (neutrophil cytosolic factor 4)
- CASP10 (caspase 10)
- CREG1 (cellular repressor of E1A stimulated genes 1)
- DRC9 (dynein regulatory complex subunit 9)
- GPR63 (G protein-coupled receptor 63)
- OSGEP (O-sialoglycoprotein endopeptidase)
- TRIM15 (tripartite motif containing 15)
- IL18R1 (interleukin 18 receptor 1)
- BMPR1B (bone morphogenetic protein receptor type 1B)
- HKDC1 (hexokinase domain containing 1)
- BUB1B (BUB1 mitotic checkpoint serine/threonine kinase B)

Decreased expression (46):
ST6GALNAC2, GNAS, MAPK13, CDC20, IARS2, PPP2R5E, LAP3, USP6NL, PEG10, PCNA, LDHD, TCTN1, GRWD1, FBXL12, BMP4, HMGCS1, ADI1, NRIP1, NR2F6, CHIC2, PRPF4, BZW2, LSM5, POMP, RNF167,
DBI, HMG20B, XPO7, EIF5, TCF7L1, S100A2, SUGCT, MEPCE, NMRK1, HOXC10, NTM, GLB1L, TM9SF2, ARID5B, ITGA2, OXA1L, KCNJ16, POLI, WASHC4, SRRD, TP53RK
